Gene set: CPC012 HT29 6H-BRD-K21672423-10.0
Species: Homo sapiens
Database: Enrichr library LINCS L1000 Chem Pert
Set type: genes differentially expressed after treatment with a drug or compound
Resource: https://clue.io/

Up-regulated or higher (11):
- MOG (myelin oligodendrocyte glycoprotein)
- LHCGR (luteinizing hormone/choriogonadotropin receptor)
- DUSP7 (dual specificity phosphatase 7)
- ABAT (4-aminobutyrate aminotransferase)
- CAPZA2 (capping actin protein of muscle Z-line subunit alpha 2)
- EP300 (EP300 lysine acetyltransferase)
- ABCA1 (ATP binding cassette subfamily A member 1)
- ATG9A (autophagy related 9A)
- CLN3 (CLN3 lysosomal/endosomal transmembrane protein, battenin)
- P2RY13 (purinergic receptor P2Y13)
- CD81 (CD81 molecule)

Down-regulated or lower (10):
ARHGAP19, ARHGAP25, CD7, COL4A3, COMMD8, DPF2, PCMT1, POU3F2, ST7, WASHC3
